Gene set: Expression In Quadriceps Muscle Of 3 Mon Mbnl1 KO Myotonic Dystrophy Mice GSE14691
Species: Homo sapiens
Database: Enrichr library HDSigDB Human 2021
Study: GSE14691
Set type: gene signatures collected for Huntington's disease research
Resource: https://www.hdinhd.org/

Genes (1178):
AARS1, ABCC5, ABCF2, ABCF2-H2BK1, ABHD8, ABLIM1, ABRACL, ACAD9, ACER2, ACOT7, ACOT9, ACTN2, ACTR1B, ACTR3B, ACVR2A, ACYP1, ADAMTSL1, ADAMTSL4, ADCY9, ADI1, AFF4, AFG3L1P, AFMID, AGA, AGPAT3,
AGRN, AGTPBP1, AHNAK2, AIG1, AK4, AK4P3, AKIRIN2, AKR1A1, AKR1B10, AKR1B15, ALAD, ALDH1L2, ALKBH5, ALPL, AMD1, AMIGO1, AMOTL1, AMZ2, ANAPC16, ANGPT1, ANK3, ANKRD1, ANKRD10, ANKRD37, ANXA1,
ANXA2, ANXA2P2, ANXA4, AOPEP, AP1AR, AP1S2, AP4E1, APBB3, APOL6, APP, AR, ARFGAP2, ARFRP1, ARHGAP44, ARHGEF12, ARHGEF37, ARL6IP5, ARMC8, ARMH4, ARNT2, ARPP19, ARPP21, ARRDC3, ART3, ASAP2,
ASB10, ASB12, ASB5, ASF1A, ASH1L, ASPA, ASPH, ASPN, ASPSCR1, ASRGL1, ATE1, ATMIN, ATP11A, ATP1A2, ATP1B4, ATP2A2, ATP2B3, ATP6V0E1, ATP6V1B2, ATP8A1, ATP9A, ATPSCKMT, ATRNL1, ATXN10, B3GNT2,
BANP, BBIP1, BCAR3, BEX1, BEX2, BGN, BICD2, BIRC5, BMPR2, BTAF1, C1GALT1, C1QTNF3, C2CD2, CACNG1, CALM1, CALM2, CALM3, CALML4, CAMK1D, CAMK2A, CAMK2B, CAMK2D, CAMSAP1, CAMTA1, CAPN3,
CAPN7, CAPRIN1, CARD10, CASP12, CBLB, CCDC136, CCDC141, CCDC146, CCDC43, CCDC47, CCDC50, CCDC6, CCDC69, CCDC91, CCL11, CCL13, CCL8, CCN1, CCN3, CCNDBP1, CCNG2, CCNI, CCNK, CCPG1, CD109,
CD276, CD44, CD68, CDC37L1, CDC40, CDC42, CDC50A, CDC73, CDH13, CDK19, CDK6, CDKL2, CDKN1A, CEBPD, CEBPG, CELF2, CENPV, CEP350, CEPT1, CETN3, CFAP36, CFLAR, CGRRF1, CHM, CHML,
CHODL, CHURC1-FNTB, CIART, CILP, CITED2, CLCN1, CLEC6A, CMC2, CNDP2, CNKSR1, CNOT4, CNTF, CNTNAP2, COASY, COBL, COG6, COG8, COL14A1, COL24A1, COL4A1, COL7A1, COL8A1, COMP, COQ10B, CPD,
CPEB1, CPEB2, CPNE2, CPSF1, CRCP, CRHR2, CRISPLD2, CROT, CSPG4, CTNNA3, CTR9, CTSB, CTSC, CTSS, CTXN3, CUEDC1, CUX1, CUZD1, CXCL14, CYB5D2, CYB5R3, CYLD, CZIB, DAB2, DAGLA,
DAGLB, DCAF5, DCLK1, DCUN1D2, DDHD2, DDIT4L, DENND1B, DENND4C, DEPP1, DEPTOR, DGCR6, DGCR6L, DGKZ, DHDH, DHPS, DICER1, DIXDC1, DKC1, DMP1, DNAJA1, DNAJB14, DNAJB2, DNAJC13, DNAJC16, DNAJC21,
DNAJC27, DOCK10, DOT1L, DPP9, DTNA, DTWD2, DTX3L, DUS2, DUSP19, DUSP8, DYNLL2, DYRK2, DYSF, ECE2, ECPAS, EDA2R, EDEM1, EDIL3, EED, EFCAB6, EFHD1, EGLN3, EHD4, EID1, EID2,
EIF1, EIF2D, EIF4A1, EIF4E2, EIF4EBP2, ELL2, ELOC, ELP3, EMC1, EMC10, ENHO, ENOX2, ENY2, EPB41, EPN2, EPS15, ERCC6L2, EVC, EVI2A, EXD1, EXOC6, EXOC7, F2R, FAAP100, FABP5,
FABP5P3, FADS6, FAM120C, FAM131A, FAM13A, FAM171B, FAM241A, FAM78A, FBL, FBLN2, FBP2, FBXL16, FBXL17, FBXL20, FBXO28, FBXO31, FBXW5, FEM1C, FGFBP3, FHIP2B, FHL1, FHOD1, FILIP1L, FLNC, FLRT2,
FMO2, FNDC5, FNTA, FNTB, FRAT1, FRAT2, FSTL1, FUNDC1, FUNDC2, FYCO1, G0S2, GABBR1, GADD45B, GALNS, GALNT1, GALNT15, GALNT7, GATAD2B, GBE1, GBP4, GBP7, GCA, GCH1, GCSH, GDAP1,
GFM1, GFPT2, GGA2, GHR, GIMAP6, GLUL, GNA13, GNG2, GNPNAT1, GON4L, GORASP1, GOSR2, GPATCH8, GPCPD1, GPD1, GPD2, GPNMB, GPR146, GPR34, GPRC5B, GPT2, GPX1, GRAMD1B, GRB14, GRB2,
GREM2, GRINA, GRK2, GTF2A1, GTPBP2, GYS1, GYS2, H2AC18, H2AC19, H2AC20, H2AC4, H2AC8, H2AJ, H2AX, H3-3A, H3-5, H3C13, H3C14, H3C15, H4C1, H4C11, H4C12, H4C13, H4C14, H4C15,
H4C16, H4C2, H4C3, H4C4, H4C5, H4C6, H4C8, H4C9, H6PD, HACL2, HAL, HAUS1, HCFC1R1, HCFC2, HECA, HELB, HEXB, HEXIM1, HFE, HIF1AN, HIP1, HIPK2, HLX, HMGB3, HMGN2,
HMGN3, HNRNPA1, HNRNPA1L2, HNRNPA1L3, HNRNPA2B1, HNRNPD, HNRNPDL, HOMER1, HOMER2, HOOK1, HOXA10, HOXC10, HPRT1, HPS5, HSD3B7, HSF2BP, HSPA2, HSPB3, HSPB7, HTATIP2, HTRA1, ICE1, IDE, IDH1, IFFO1,
IFI27, IFI27L1, IFI27L2, IFIH1, IFIT2, IFIT3, IFITM1, IFITM2, IFITM3, IFNGR2, IFT22, IGBP1, IGBP1C, IGF2, IGFBP5, IGHA1, IGHA2, IGHM, IL13RA1, IL15, IMPACT, INCA1, INPP4A, INPPL1, IP6K2,
IPMK, IQGAP1, IRF5, IRF9, IRGM, IRS1, IRX3, ITGA5, ITGAV, ITGB1, IVD, JADE1, KALRN, KANK1, KBTBD11, KCMF1, KCNA7, KCNAB1, KCNB1, KCNC1, KCNC4, KCNMA1, KCNQ4, KCNQ5, KDM5A,
KHDC4, KHNYN, KIAA0930, KIAA1217, KIAA1958, KIF1C, KIF2A, KLF4, KLF5, KLHDC1, KLHL23, KLHL41, KLK1, KMT5A, KPNA3, KPNA4, KRABD3, KRT18, KRT222, L3MBTL3, LACTB2, LAMTOR1, LANCL1, LAPTM4B, LARP1B,
LATS2, LBR, LGALS3, LGALS3BP, LGALS9, LGALS9B, LGALS9C, LGI1, LGR4, LHFPL6, LIFR, LIMS1, LMCD1, LMNA, LNPK, LPIN1, LPL, LRP11, LRP2BP, LRP6, LRRC20, LRRC38, LRRC3B, LRRN1, LSM14A,
LTA4H, LY6E, LYNX1, LYNX1-SLURP2, LYPD6, LYRM2, LZTFL1, MACF1, MAD2L1BP, MAF, MAGOHB, MAIP1, MALAT1, MAMDC2, MAN1A1, MAP1A, MAP2K2, MAP2K3, MAP4, MAPK8IP3, MAPKAP1, MARCHF5, MARK2, MATR3, MAVS,
MBNL1, MCAM, MCAT, MCRS1, ME1, MECR, MED20, MED25, MED26, MEG3, MEG8, METTL14, METTL15, METTL15P1, METTL21A, MGP, MIA3, MIB1, MICALL1, MICU2, MKLN1, MKNK2, MKRN1, MKRN4P, MLLT3,
MMD, MMP2, MOB1B, MOB2, MORN2, MPPE1, MPRIP, MRC1, MRLN, MRPL48, MRPL9, MRPS12, MS4A7, MSRB1, MSRB3, MSTO1, MTAP, MTARC2, MTFR1, MTHFD2L, MTX2, MTX3, MUSTN1, MVB12B, MVP,
MYBPC1, MYBPH, MYH10, MYH3, MYH6, MYH7, MYH8, MYL12A, MYL12B, MYL2, MYL4, MYO1A, MYO5A, MYOF, MZT1, NAA15, NAA16, NACC2, NAPRT, NARF, NBR1, NCAM1, NCF4, NCOA4, NCS1,
NDRG1, NDRG3, NECAP2, NEK7, NES, NEU2, NFATC2, NFKBIA, NHSL1, NIN, NKAIN1, NMRK2, NOCT, NOL3, NOP16, NOSIP, NOX4, NPC1, NPLOC4, NPR2, NR3C1, NR4A2, NRAS, NRBF2, NRDC,
NRIP1, NSA2, NT5C, NT5C2, NTAQ1, NTF4, NUCKS1, NUDT16, NUDT5, NUDT6, NUP50, NUS1, NXN, OASL2P, OBSCN, OBSL1, OCIAD2, ODC1, ODF2, OGA, OPN1LW, OPN1MW, OPN1MW2, OPN1MW3, OPN3,
OPTN, ORC3, ORC4, ORMDL1, OSBPL6, OSGIN1, OTUB2, OTULIN, P2RX6, P2RY14, P3H2, P4HA1, P4HA2, PABIR1, PABIR2, PACRG, PACS2, PAFAH1B1, PAIP2B, PAK1, PAM, PAQR9, PARD3, PCBD2, PCBP4,
PCGF6, PCMT1, PCNX1, PCP4L1, PCYOX1, PDE10A, PDE12, PDE4B, PDE8A, PDF, PDLIM3, PDLIM7, PDRG1, PDS5B, PDXDC1, PDXDC2P, PDXK, PERP, PEX11A, PEX6, PFKFB1, PFKFB3, PGM1, PGM2L1, PGM5,
PHF2, PHF20L1, PHGDH, PHKB, PHKG2, PHLDA3, PHYHD1, PHYKPL, PI16, PI4KB, PIAS2, PIBF1, PIGBOS1, PIGO, PIGQ, PIGV, PIGX, PIK3CB, PJA1, PKDCC, PLA2G12A, PLA2G7, PLAAT1, PLCB4, PLCD4,
PLEK, PLEKHA2, PLEKHB1, PLEKHB2, PLEKHO1, PLIN5, PLP2, PLPBP, PLPP3, PLPP5, PMEPA1, PMM1, PNRC2, POFUT1, POLD4, POLK, POLR1D, POPDC1, POSTN, PPARGC1B, PPAT, PPFIBP1, PPIC, PPM1K, PPM1L,
PPP1CC, PPP1R12B, PPP2R1B, PPP2R5C, PPP4R2, PRCC, PRDM2, PREPL, PRG4, PRKAA2, PRKAB2, PRKAR2A, PRKCD, PRKCI, PRKCZ, PRKD1, PRKG1, PROM1, PRPF4, PRRC1, PRUNE2, PSMC6, PSMD4, PSMD5, PTK2,
PTMS, PTP4A1, PTPRD, PTTG1IP, PTX3, PUM3, PXDN, QSER1, QSOX1, RAB10, RAB11FIP5, RAB12, RAB13, RAB21, RAB3IP, RAB40A, RAB40AL, RAB40B, RABEP1, RABGAP1L, RAD52, RALA, RAN, RANBP3, RARS2,
RASA2, RBFOX1, RBM38, REEP1, REEP3, REEP5, RET, RETNLB, RETREG1, RETSAT, RFESD, RFX2, RFX5, RFXAP, RGCC, RGS2, RHOBTB2, RIIAD1, RIPOR2, RMDN1, RNASE2, RNASE3, RNF11, RNF115, RNF122,
RNF123, RNF126, RNF13, RNF130, RNF157, RNF168, RNF170, ROCK2, ROM1, RORA, RPH3AL, RPIA, RPS3, RPS6KA3, RRAD, RRAS, RRM2, RRM2B, RTN3, RTN4, RTP4, RUNX1, RUSC2, RXRA, RXRG,
S100A4, SACS, SAP30, SAT1, SATB1, SBK1, SC5D, SCN4B, SCNM1, SCP2, SCRN3, SCTR, SDF4, SEC14L5, SEC24A, SEC61G, SELENOT, SEPTIN11, SEPTIN8, SERHL, SERHL2, SERINC2, SERINC3, SERINC5, SERPINB1,
SESN3, SESTD1, SFMBT1, SFT2D2, SGCG, SGF29, SGIP1, SGMS2, SHMT1, SIKE1, SIN3A, SIX2, SLC15A4, SLC15A5, SLC16A10, SLC16A9, SLC20A1, SLC22A4, SLC25A12, SLC25A36, SLC25A42, SLC25A51, SLC25A52, SLC26A6, SLC27A1,
SLC2A1, SLC35A2, SLC37A4, SLC38A4, SLC41A3, SLC43A2, SLC47A1, SLC47A2, SLC60A2, SLC8A3, SLC9A2, SLC9A6, SLCO5A1, SLN, SMAD1, SMAD3, SMARCA5, SMOX, SMTNL1, SNAP47, SNHG8, SNN, SNRPD3, SNRPN, SNURF,
SNX13, SNX3, SOD2, SORBS1, SORT1, SOS1, SOS2, SOX18, SOX6, SOX7, SPAG5, SPAST, SPCS2, SPEG, SPG11, SPNS2, SPON1, SPP1, SPSB1, SPTSSA, SQOR, SRA1, SREBF1, SRGAP2, SRPK2,
SRPX2, SRSF10, SSPN, SSX2IP, ST3GAL2, ST6GALNAC4, ST7L, ST8SIA2, STAU2, STK17B, STMN1, STMP1, STRBP, STRN4, STUB1, STXBP4, STYX, SULF1, SUN2, SYNC, SYNCRIP, SYNJ1, SYNPO2L, SYTL2, TAB2,
TAF12, TAFA5, TAGAP, TARDBP, TBC1D1, TCAF1, TCAIM, TCEAL3, TCEAL5, TCEAL7, TCEAL8, TCF25, TEC, TECPR2, TENT4B, THBD, THBS3, THBS4, TIAM1, TJAP1, TLCD4, TLN1, TLN2, TLR4, TMED10,
TMEM109, TMEM143, TMEM181, TMEM183A, TMEM183BP, TMEM186, TMEM201, TMEM250, TMEM267, TMEM268, TMEM38B, TMEM41B, TMEM50B, TMEM52, TMEM62, TMEM64, TMPO, TMTC1, TNC, TNFRSF19, TNFRSF1A, TNFRSF21, TNIP1, TNKS, TNNC1,
TNNI1, TNNT1, TNNT2, TOMM20, TOP1, TOR1AIP2, TOR3A, TP63, TPM1, TPM3, TPPP, TPPP3, TRAF3, TRAM2, TRAPPC6B, TRDN, TRIM37, TRIM47, TRIM7, TRIP12, TRPM7, TSACC, TSC22D2, TSPAN13, TSPAN14,
TTC19, TTC39C, TTLL7, TUBA4A, TUBB6, TWSG1, UBA7, UBE2B, UBE2D3, UBE2G2, UBE2H, UBE2L3, UBE2L5, UBE2V2, UBE4A, UBE4B, UBL4A, UBLCP1, UBR3, UBXN2A, UCHL1, UCP2, UEVLD, UHMK1, UNC119,
USP28, USP34, USP45, USP9X, USP9Y, UVRAG, VAMP1, VASP, VEGFA, VEGFD, VEZF1, VIM, VMA21, VPS33A, VPS53, VPS72, WAPL, WASHC4, WBP1, WBP2, WDFY1, WDR13, WDR41, WDR6, WNT9A,
WRAP73, WTAP, XBP1, XRCC5, XTBD1, YAP1, YPEL2, YY1AP1, ZBED4, ZBTB26, ZBTB41, ZC3H6, ZCCHC24, ZDBF2, ZDHHC18, ZDHHC3, ZDHHC4, ZFAND3, ZFHX3, ZFP91, ZNF106, ZNF280B, ZNF281, ZNF436, ZNF467,
ZNF784, ZNRF2, ZXDC
